# Typical publications pluripotent neurodegenerative modeling, PMC6299199 (Table1)

Organism: Homo sapiens
Source: Enrichr library Table Mining of CRISPR Studies
Set type: hits from tables of published CRISPR screens

Genes (12):
- APP (amyloid beta precursor protein)
- CACNA1A (calcium voltage-gated channel subunit alpha1 A)
- VAPB (VAMP associated protein B and C)
- LRRK2 (leucine rich repeat kinase 2)
- HTT (huntingtin)
- SOD1 (superoxide dismutase 1)
- ATXN3 (ataxin 3)
- SMN
- PSEN1 (presenilin 1)
- C9orf72 (C9orf72-SMCR8 complex subunit)
- FUS (FUS DNA/RNA binding protein)
- SNCA (synuclein alpha)

Study: PMC6299199
